Organism: Homo sapiens
Source: Enrichr library LINCS L1000 Chem Pert
Set type: genes differentially expressed after treatment with a drug or compound
Resource: https://clue.io/

Up-regulated or higher (119):
AASS, ADCY2, ADCYAP1, ADH5, AK2, ALDH18A1, AMZ2, ANK1, APOE, ASRGL1, BAG4, BAX, BBX, BCL2L14, BCR, BSPRY, C11orf71, C2CD5, C5, CAPRIN1, CCDC59, CCL25, CCR3, CCR9, CD44,
CDC25B, CDHR1, CDK16, CENPC, CNTN1, COCH, COL11A2, COL8A2, CORIN, CPD, CREM, CRTC1, CYLD, CYP2W1, DBH, DCAF10, DDX4, DGCR11, DICER1, DPT, DSG2, DUS1L, DUSP5, DYNC2LI1, EDA,
EML3, EPOR, ERLIN1, FLJ42627, FOXC2, GLO1, GOLGA2, GP2, GPR107, GRID2, HADHA, HFE, HNF4G, HOMER2, HSP90B1, HSPH1, IGFBP1, INVS, ITPR1, JUN, KLHL21, LAP3, LOXL1, MAIP1, MAP2K2,
MEIS3P1, MELK, MNAT1, MTMR7, NCR3, NOTCH1, NPEPL1, NPHP4, NR0B1, NR0B2, NREP, NRG1, OR10H2, PAX4, PCGF2, PHGDH, PLCE1, PLP1, PLS3, PLXDC1, PLXNA1, PLXNB1, PODXL, PRCP, PTK2B,
RASGRP2, RBM15B, RFPL2, RFX1, RITA1, RNF34, SLC27A3, SLC30A10, SLC38A7, SORBS3, SPPL2B, SRC, TLCD3A, TMEM258, TRIM13, ZBTB3, ZNF586, ZWILCH, ZWINT

Down-regulated or lower (62):
ADRA1A, AHCYL2, ALOX5AP, API5, ASB4, ATXN1, ATXN2L, BAHCC1, BHMT2, BMP3, BMP7, CCL17, CDC42, CHN2, CLPP, COPB2, CROCCP3, DDR2, DENR, EID1, EN2, FEZ2, HNRNPH2, HTR5A, IDH3A,
IFT74, IL13RA1, ITIH4, KIAA0319L, KIAA0509, KIF22, KLHDC8A, KLK13, L1CAM, LDHA, LOX, LPCAT4, LYRM1, MAPKAPK2, NFIB, NPR2, NRF1, OTUB1, P2RY14, P2RY2, PGM5, PGRMC1, PLEKHH3, PMS2P5, RBCK1,
SATB1, SEC61A2, SEC63, SHTN1, SMNDC1, SNTB2, SNX11, TFEB, TGM1, TGM2, YRDC, ZNF451

Gene set: CPC009 VCAP 6H-BRD-K40373196-10.0
